# CPC012 ASC 24H-BRD-K35483542-10.0

Organism: Homo sapiens
Source: Enrichr library LINCS L1000 Chem Pert
Set type: genes differentially expressed after treatment with a drug or compound
Resource: https://clue.io/

Up-regulated or higher (40):
- MT1G (metallothionein 1G)
- NCR3 (natural cytotoxicity triggering receptor 3)
- SIGLEC8 (sialic acid binding Ig like lectin 8)
- SPICE1 (spindle and centriole associated protein 1)
- TM4SF1 (transmembrane 4 L six family member 1)
- PCBD1 (pterin-4 alpha-carbinolamine dehydratase 1)
- GMFB (glia maturation factor beta)
- ACSBG1 (acyl-CoA synthetase bubblegum family member 1)
- ALDH3A2 (aldehyde dehydrogenase 3 family member A2)
- CDKN2D (cyclin dependent kinase inhibitor 2D)
- TXNRD1 (thioredoxin reductase 1)
- MEIS3P1 (Meis homeobox 3 pseudogene 1)
- COX7B (cytochrome c oxidase subunit 7B)
- LIG3 (DNA ligase 3)
- LGR5 (leucine rich repeat containing G protein-coupled receptor 5)
- GPHN (gephyrin)
- RHAG (Rh associated glycoprotein)
- ATP2B1 (ATPase plasma membrane Ca2+ transporting 1)
- COX7A2 (cytochrome c oxidase subunit 7A2)
- BLOC1S1 (biogenesis of lysosomal organelles complex 1 subunit 1)
- KCNN4 (potassium calcium-activated channel subfamily N member 4)
- MAB21L1 (mab-21 like 1)
- PRR14 (proline rich 14)
- MTMR7 (myotubularin related protein 7)
- RRP1B (ribosomal RNA processing 1B)
- ITCH (itchy E3 ubiquitin protein ligase)
- PRG4 (proteoglycan 4)
- KRT31 (keratin 31)
- PKP3 (plakophilin 3)
- SULT1E1 (sulfotransferase family 1E member 1)
- NBR1 (NBR1 autophagy cargo receptor)
- MAP2K2 (mitogen-activated protein kinase kinase 2)
- HESX1 (HESX homeobox 1)
- PTMA (prothymosin alpha)
- DRD1 (dopamine receptor D1)
- LDLRAP1 (low density lipoprotein receptor adaptor protein 1)
- PRPF18 (pre-mRNA processing factor 18)
- DAG1 (dystroglycan 1)
- MSH6 (mutS homolog 6)
- ULK2 (unc-51 like autophagy activating kinase 2)

Down-regulated or lower (47):
- ADCY2 (adenylate cyclase 2)
- AMACR (alpha-methylacyl-CoA racemase)
- APC (APC regulator of Wnt signaling pathway)
- APC2 (APC regulator of Wnt signaling pathway 2)
- ARHGAP15 (Rho GTPase activating protein 15)
- ARHGAP26 (Rho GTPase activating protein 26)
- ARHGAP28 (Rho GTPase activating protein 28)
- ASPH (aspartate beta-hydroxylase)
- BCLAF1 (BCL2 associated transcription factor 1)
- BHLHE40 (basic helix-loop-helix family member e40)
- BRD4 (bromodomain containing 4)
- C1QB (complement C1q B chain)
- CA12 (carbonic anhydrase 12)
- CACNG4 (calcium voltage-gated channel auxiliary subunit gamma 4)
- CACNG5 (calcium voltage-gated channel auxiliary subunit gamma 5)
- CASP2 (caspase 2)
- CD55 (CD55 molecule (Cromer blood group))
- CHD7 (chromodomain helicase DNA binding protein 7)
- CHRNG (cholinergic receptor nicotinic gamma subunit)
- CIB2 (calcium and integrin binding family member 2)
- CNTNAP1 (contactin associated protein 1)
- COPZ2 (coat protein complex I subunit zeta 2)
- CPNE6 (copine 6)
- CPS1-IT1 (CPS1 intronic transcript 1)
- CREBL2 (cAMP responsive element binding protein like 2)
- CSTF1 (cleavage stimulation factor subunit 1)
- CXXC1 (CXXC finger protein 1)
- ESRRA (estrogen related receptor alpha)
- GFI1B (growth factor independent 1B transcriptional repressor)
- GLP2R (glucagon like peptide 2 receptor)
- H3C11 (H3 clustered histone 11)
- HADHB (hydroxyacyl-CoA dehydrogenase trifunctional multienzyme complex subunit beta)
- HBS1L (HBS1 like translational GTPase)
- HCG4 (HLA complex group 4)
- IFNA2 (interferon alpha 2)
- IGFBP1 (insulin like growth factor binding protein 1)
- IKBKB (inhibitor of nuclear factor kappa B kinase subunit beta)
- IKBKE (inhibitor of nuclear factor kappa B kinase subunit epsilon)
- LAMA3 (laminin subunit alpha 3)
- MAPK9 (mitogen-activated protein kinase 9)
- PIGB (phosphatidylinositol glycan anchor biosynthesis class B)
- PPIG (peptidylprolyl isomerase G)
- RPL18 (ribosomal protein L18)
- SLC3A2 (solute carrier family 3 member 2)
- SPINK2 (serine peptidase inhibitor Kazal type 2)
- STAT5B (signal transducer and activator of transcription 5B)
- TRIM13 (tripartite motif containing 13)
